Organism: Homo sapiens
Source: Harmonizome dataset Tahoe Therapeutics Tahoe 100M Perturbation Atlas
Set type: drug perturbation
Association: gene-drug perturbation associations by differential expression of gene following drug perturbation
Measurement: gene expression by RNA-seq

Increased expression (100):
HSP90AB1, HSPA5, MDM2, NPM1, FTH1, WAC, PTMA, ZFAND3, CTNNB1, HSPD1, GARS1, RAB1A, RBM39, EREG, RNF145, DDIT4, TAF1D, RPL12, HNRNPH1, DHX15, RPS12, ATF4, HNRNPA1, TNFRSF10B, ANKRD11,
GFPT1, B2M, RAD21, SLC25A36, DYRK1A, PUM1, HNRNPU, HNRNPA2B1, KDM3A, MLEC, HMGB2, PUM2, BZW1, HNRNPDL, S100P, BTAF1, NAP1L1, KIF5B, TTC3, SLMAP, RSRC2, KRT18, ISG15, PSAT1, GDF15,
HSPA9, BCLAF1, TOP1, CALR, RPL3, NCKAP1, EIF4B, SRRM1, YME1L1, FUBP1, EWSR1, UBE2D3, RPL23, STT3B, CCNL1, TPM3, GOLGA4, PRRC2C, WDR43, PPP1R15A, DNAJC3, NAMPT, PPP2R2A, MATR3, FXR1,
YWHAE, YTHDC1, PSMD14, EIF4A2, G3BP2, NARS1, TRA2A, USP9X, NOP58, NUP58, RAB3GAP1, PNN, OGA, MARS1, EIF4G2, LCORL, TFG, GPBP1, EEF1A1, TES, VCL, RPL17-C18orf32, SERINC1, PSME4, PRPF40A

Decreased expression (100):
- GAPDH (glyceraldehyde-3-phosphate dehydrogenase)
- NDRG1 (N-myc downstream regulated 1)
- ATP1B1 (ATPase Na+/K+ transporting subunit beta 1)
- MUC6 (mucin 6, oligomeric mucus/gel-forming (gene/pseudogene))
- CD55 (CD55 molecule (Cromer blood group))
- SLC12A2 (solute carrier family 12 member 2)
- ITGA6 (integrin subunit alpha 6)
- PHLDA1 (pleckstrin homology like domain family A member 1)
- CEMIP (cell migration inducing hyaluronidase 1)
- NPSR1 (neuropeptide S receptor 1)
- MYO1E (myosin IE)
- MUC5AC (mucin 5AC, oligomeric mucus/gel-forming)
- HSP90B1 (heat shock protein 90 beta family member 1)
- TPT1 (tumor protein, translationally-controlled 1)
- NALF1 (NALCN channel auxiliary factor 1)
- FLNB (filamin B)
- ANTXR2 (ANTXR cell adhesion molecule 2)
- TNS4 (tensin 4)
- ACTG1 (actin gamma 1)
- AGAP1 (ArfGAP with GTPase domain, ankyrin repeat and PH domain 1)
- TXNIP (thioredoxin interacting protein)
- MT2A (metallothionein 2A)
- GPRC5A (G protein-coupled receptor class C group 5 member A)
- PRSS3 (serine protease 3)
- SERPINB1 (serpin family B member 1)
- ONECUT3 (one cut homeobox 3)
- ZBTB20 (zinc finger and BTB domain containing 20)
- FHIT (fragile histidine triad diadenosine triphosphatase)
- AHNAK (AHNAK nucleoprotein)
- H1-0 (H1.0 linker histone)
- CADPS (calcium dependent secretion activator)
- ITGB4 (integrin subunit beta 4)
- GRIN2B (glutamate ionotropic receptor NMDA type subunit 2B)
- GREB1L (GREB1 like retinoic acid receptor coactivator)
- ERC2 (ELKS/RAB6-interacting/CAST family member 2)
- ANXA2 (annexin A2)
- PTPRK (protein tyrosine phosphatase receptor type K)
- MUC17 (mucin 17, cell surface associated)
- PITPNC1 (phosphatidylinositol transfer protein cytoplasmic 1)
- ABHD2 (abhydrolase domain containing 2, acylglycerol lipase)
- RPS6 (ribosomal protein S6)
- ATP8B1 (ATPase phospholipid transporting 8B1)
- NFIA (nuclear factor I A)
- RNF43 (ring finger protein 43)
- PTPRR (protein tyrosine phosphatase receptor type R)
- AGR2 (anterior gradient 2, protein disulphide isomerase family member)
- SMYD3 (SET and MYND domain containing 3)
- ACTN4 (actinin alpha 4)
- FAT1 (FAT atypical cadherin 1)
- P4HA1 (prolyl 4-hydroxylase subunit alpha 1)
- CEACAM5 (CEA cell adhesion molecule 5)
- BAIAP2L1 (BAR/IMD domain containing adaptor protein 2 like 1)
- RAD51B (RAD51 paralog B)
- PSD3 (pleckstrin and Sec7 domain containing 3)
- LOC112694756 (uncharaterized LOC112694756)
- SH3D19 (SH3 domain containing 19)
- TSC22D1 (TSC22 domain family member 1)
- FOXP1 (forkhead box P1)
- DIAPH2 (diaphanous related formin 2)
- CCSER1 (coiled-coil serine rich protein 1)
- SAMD5 (sterile alpha motif domain containing 5)
- PTEN (phosphatase and tensin homolog)
- PARP4 (poly(ADP-ribose) polymerase family member 4)
- EXT1 (exostosin glycosyltransferase 1)
- ATXN1 (ataxin 1)
- PDE4D (phosphodiesterase 4D)
- PATJ (PATJ crumbs cell polarity complex component)
- PDIA3 (protein disulfide isomerase family A member 3)
- MED13 (mediator complex subunit 13)
- ANKRD12 (ankyrin repeat domain 12)
- DEK (DEK proto-oncogene)
- NEBL (nebulette)
- ALCAM (activated leukocyte cell adhesion molecule)
- MUC5B (mucin 5B, oligomeric mucus/gel-forming)
- ABLIM1 (actin binding LIM protein 1)
- LRBA (LPS responsive beige-like anchor protein)
- SERPINE2 (serpin family E member 2)
- PKP2 (plakophilin 2)
- NFAT5 (nuclear factor of activated T cells 5)
- SNX9 (sorting nexin 9)
- MT1X (metallothionein 1X)
- AUTS2 (activator of transcription and developmental regulator AUTS2)
- MAML3 (mastermind like transcriptional coactivator 3)
- EEPD1 (endonuclease/exonuclease/phosphatase family domain containing 1)
- MUC13 (mucin 13, cell surface associated)
- CCND1 (cyclin D1)
- ANK3 (ankyrin 3)
- IQGAP1 (IQ motif containing GTPase activating protein 1)
- ESYT2 (extended synaptotagmin 2)
- RPL34 (ribosomal protein L34)
- PIGR (polymeric immunoglobulin receptor)
- CLOCK (clock circadian regulator)
- MAML2 (mastermind like transcriptional coactivator 2)
- CMIP (c-Maf inducing protein)
- ETS2 (ETS proto-oncogene 2, transcription factor)
- BPTF (bromodomain PHD finger transcription factor)
- S100A6 (S100 calcium binding protein A6)
- ZFP36L2 (ZFP36 like 2 zinc finger CCCH-type)
- FERMT1 (FERM domain containing kindlin 1)
- UBE2H (ubiquitin conjugating enzyme E2 H)

Set: Bendamustine_LS 180
Bendamustine perturbation in LS 180 cell line (Tahoe Therapeutics)
